Organism: Homo sapiens
Source: Harmonizome dataset LINCS L1000 CMAP Chemical Perturbation Consensus Signatures
Set type: small molecule perturbation
Association: gene-small molecule associations by differential expression of gene following small molecule perturbation
Measurement: gene expression by L1000 assay

Increased expression (18):
EED ALPI KLHDC2 MORN1 AXIN1 STUB1 DYNC2H1 GP1BB NFKBIB ELAVL3 MLXIPL CHRNB3 VRTN ZNF205 ABCB6 ITPK1 CYP2A13 ZNF646

Decreased expression (7):
LSM5, DFFB, ST3GAL5, CSRP1, CDC25B, THBD, JMJD7

Gene list: chlorothiazide
4H-1,2,4-benzothiadiazine 1,1-dioxide in which the hydrogen at position is substituted by chlorine and that at position 7 is substituted by a sulfonamide group. A diuretic, it is used for treatment of oedema and hypertension. (Chemical Entities of Biological Interest Ontology, CHEBI_3640)
